Organism: Homo sapiens
Source: Harmonizome dataset LINCS L1000 CMAP Chemical Perturbation Consensus Signatures
Set type: small molecule perturbation
Association: gene-small molecule associations by differential expression of gene following small molecule perturbation
Measurement: gene expression by L1000 assay

Increased expression (233):
UBE3C, SOD2, PDCL, ANKRD49, LPAR2, ATF1, ZNF430, CXCL2, GNG10, EXOG, NACA4P, TWF1, MORF4L1, VAMP4, PDS5B, NXT2, COMMD8, CEP295, SRPK2, ZNF140, ZFP37, COMMD3, SPOCK3, BBIP1, ZFYVE16,
ZCCHC10, DRC8, PSMD7, FBXO40, SNCAIP, ZNF14, TMEM267, SPATA7, ANGEL2, MRPL48, DAPK2, SLC11A2, METTL18, MEIS2, LGALS8, GRM3, COQ7, MTMR6, AGA, PBK, ZDHHC17, TCEAL1, TRPC1, ARPP19, TBC1D9,
NUP54, DIO3, ZNF639, GALNT1, TMEM14A, RNF170, RRM2, PYROXD1, UPK2, DCUN1D1, TMEM165, IL26, PRPS2, RBX1, MED7, SREK1IP1, CEP63, ANGPTL2, MAD2L1, PTGDR2, OARD1, VBP1, HOXA7, ITGB3BP, SNAPC1,
NAB1, FERRY3, DNAJC15, EIF4E, LYRM9, CXCR6, TMBIM4, SOCS5, MCTS1, ZNF785, HES1, RABIF, PCGF3, MED21, ZNF571, CLPX, CDKN2AIP, VIPR2, ENTPD1, PYGO1, CEP162, RPS7, HFE, UPK1B, TXNL1,
PTGS2, YEATS4, TMEM260, CRBN, IL6, CAMKK2, ATP7A, ENC1, IL7, CXCL8, CCR8, AP1AR, TMX1, SOBP, GTPBP8, THAP1, CHKB, CHN2, ZNF253, ABHD14A, RHEBP1, NAE1, IL1A, TASP1, BTBD8,
MSMB, CCDC91, HTR1E, UFL1, KLHL27, ZNF804A, ARHGAP5, ZNF248, PIN4, WSB1, GIN1, MRTFB, IRAK4, MAGEA3, ERH, ACTR10, RLIG1, MAN1A2, ZNF410, ZNF107, SSX1, PDE10A, APIP, STAG3L4, SIRT5,
TTC33, GPALPP1, PSMA4, AP3S1, TREM1, CCDC90B, CCN6, ZNF652, SULF1, PFDN4, ZFP30, RACGAP1, ST20, DGKB, AP5S1, ZNF91, RAB28, ZNF35, POLI, MMP9, AIMP1, DYNC2I1, POPDC2, IFNAR2, HMGN4,
PAEP, SPATA6, TIMM9, TNFRSF14, PAIP1, WNT8B, H2AZ1, UPK3A, LINC01565, JRKL, KCNJ12, COX7A2, TMEM184C, WNT2B, ZNF136, ZNF423, ZNF85, CRIPT, PFDN5, TTC12, SGCB, S100A13, HUNK, KLK3, PAXIP1,
MEGF6, KCNJ8, ZWINT, ITGAE, TAF1B, RPH3A, PGLYRP1, ZNF292, EDNRA, PSMA6, COX11, PUS7L, PDHX, PKDREJ, NFKBIA, PTRH2, B4GALNT1, RPL23AP7, EIF1AX, EIF2D, FOXF1, ZNF236, DCUN1D4, OBI1, MEAF6,
WASHC3, SLC24A1, CASD1, GSTO1, BCL2A1, C17orf75, LYRM1, RTRAF

Decreased expression (191):
ITGB5, CCND3, STK25, COPS7B, HSP90B2P, SH3BGRL3, ATP1A1, TUBG1, GIGYF2, SNRPA, HK1, NAPA, NUP62, AAMP, IRF8, CCT3, CSH1, GSK3A, CKAP5, SUPT5H, SART1, DMWD, MCM3AP, WASF2, PTOV1,
NDUFA10, MGLL, TUFM, YKT6, TSEN34, UBAP2L, SCAMP3, HSP90AB1, TCOF1, MLEC, SEZ6L2, AP2S1, PSMD1, BCAN, RPAP1, DIAPH1, GNG5, LINC03124, ARHGAP17, SRPX, SMPDL3B, RPN2, ATP5F1B, FOCAD, PORCN,
COPG1, ABLIM3, GFOD2, RAD9A, COPS8, ANXA5, SOX10, SIRT6, NXF2, SH2B3, MBOAT7, DNM2, ENG, KIF13B, PARP1, PLA2G15, P4HB, UBE2S, CGREF1, PRPF3, KCNB1, BLTP2, SEC14L1, MAPK7, RNF10,
PHGDH, HDLBP, PITRM1, CBS, MYBL2, EMCN, CSNK2B, ATP6V0C, PPP1R10, NUCLEOLIN, ZFAND3, PDCD11, TNPO3, KDELR1, CA2, PPM1G, THAP4, SFRP1, PASK, AHSA1, MSN, RPL18, CHIA, SRM, ATP13A2,
DPYSL2, ADIPOR2, ZNF324, SLC26A6, NUDC, IQGAP1, MOGS, AGPAT1, PRPF8, TCP1, GCDH, COASY, ILKAP, TRAM2, MDH2, CDK2AP2, SPARC, SHMT1, HMGXB3, ECM1, HECTD3, CHMP2A, DDX27, TRIP12, SNRNP70,
NCOR1, FXR2, GBF1, ELMO2, PLOD3, BTBD18, CASR, SYMPK, FAM222B, WNK1, RNF114, PLOD1, PLPPR2, DYNC1H1, GCN1, PRCC, MDN1, ELOA, TMED9, ENO1, DHX57, ARIH2, POLD1, SND1, ATOSB,
SMG5, MEN1, CLASP1, TRIM15, GLI3, SH2D2A, SPTBN5, SELL, PCBP1, ARHGEF1, HSD17B2, SMARCA4, VDAC2, SERPIND1, SNED1, CSNK2A1, MMS19, SEPTIN2, EP400, SDC3, CELF1, SFSWAP, DISC1, MFSD12, ATG9A,
NOC2L, PNMA2, TBC1D4, GH1, IMMT, CD81, CLK2, COPA, GYS1, CRHBP, SCAMP2, PLD3, DDX24, GAA, ZNF106, PRKD2

Gene list: BRD-K32063762
